Organism: Homo sapiens
Source: Harmonizome dataset Tahoe Therapeutics Tahoe 100M Perturbation Atlas
Set type: drug perturbation
Association: gene-drug perturbation associations by differential expression of gene following drug perturbation
Measurement: gene expression by RNA-seq

Increased expression (100):
APOB, FN1, C3, ITGA2, LRMDA, NKD1, FBF1, MAP4K4, SAMD4A, ERRFI1, RPL3, MDM2, TF, SDC4, ELL2, ROBO1, A2M, ABTB3, FLNB, MRTFA, MAML2, RBM39, ARHGAP9, TNS1, ITIH2,
VEGFA, TRMT11, CCNY, RPS12, MYH9, LMCD1, DNAH17, MBNL3, MAN1A1, MAGI2, MACF1, SMAD3, GPAM, CFB, DHRS3, ACSL3, TBC1D22A, RALGAPA2, EIF3A, ITPR2, ASXL1, FNDC3B, YAP1, DHRS2, EHBP1,
TRIM26, MAPK1, SLC38A2, BCL2L1, SRSF11, CANX, RERE, CPE, FAM107B, PLCB1, PHLDA1, SCN9A, FARP1, MNAT1, LCOR, AHR, KDM4C, FAT1, MATN3, PTPN12, ACTR3, ABCC2, UBASH3B, EEF2, SDC2,
PTPRM, LPP, ANKRD11, IQSEC1, FBXO31, AFDN, JAG1, LUC7L3, SLC35F5, SLC6A14, MAGI3, TNS3, TNFAIP3, EIF4B, MKLN1, SLC23A1, ABCA1, ZMIZ1, VIL1, MAP4, SYNJ2, SKI, DLC1, ZFAND3, TGFBR3

Decreased expression (100):
- GAPDH (glyceraldehyde-3-phosphate dehydrogenase)
- TPT1 (tumor protein, translationally-controlled 1)
- APOA2 (apolipoprotein A2)
- AKAP12 (A-kinase anchoring protein 12)
- ENO1 (enolase 1)
- MT2A (metallothionein 2A)
- SERPINA1 (serpin family A member 1)
- FTL (ferritin light chain)
- TIMP1 (TIMP metallopeptidase inhibitor 1)
- TMSB10 (thymosin beta 10)
- HMGA1 (high mobility group AT-hook 1)
- HSPA5 (heat shock protein family A (Hsp70) member 5)
- RPS6 (ribosomal protein S6)
- RPL12 (ribosomal protein L12)
- RPLP0 (ribosomal protein lateral stalk subunit P0)
- RPS19 (ribosomal protein S19)
- RPL35A (ribosomal protein L35a)
- RPLP1 (ribosomal protein lateral stalk subunit P1)
- RPS24 (ribosomal protein S24)
- RPS8 (ribosomal protein S8)
- H1-0 (H1.0 linker histone)
- NDRG1 (N-myc downstream regulated 1)
- RPL32 (ribosomal protein L32)
- PABPC1 (poly(A) binding protein cytoplasmic 1)
- KDM3A (lysine demethylase 3A)
- IRF2BP2 (interferon regulatory factor 2 binding protein 2)
- TAX1BP1 (Tax1 binding protein 1)
- RPLP2 (ribosomal protein lateral stalk subunit P2)
- RPS29 (ribosomal protein S29)
- RPS23 (ribosomal protein S23)
- YWHAZ (tyrosine 3-monooxygenase/tryptophan 5-monooxygenase activation protein zeta)
- RPL34 (ribosomal protein L34)
- GDF15 (growth differentiation factor 15)
- PDIA3 (protein disulfide isomerase family A member 3)
- RPL11 (ribosomal protein L11)
- RPS27A (ribosomal protein S27a)
- ERO1A (endoplasmic reticulum oxidoreductase 1 alpha)
- RPS14 (ribosomal protein S14)
- RPS16 (ribosomal protein S16)
- ARID4B (AT-rich interaction domain 4B)
- RPS21 (ribosomal protein S21)
- VIM (vimentin)
- FMNL2 (formin like 2)
- RPL31 (ribosomal protein L31)
- P4HB (prolyl 4-hydroxylase subunit beta)
- S100A10 (S100 calcium binding protein A10)
- CD55 (CD55 molecule (Cromer blood group))
- STAU1 (staufen double-stranded RNA binding protein 1)
- P4HA1 (prolyl 4-hydroxylase subunit alpha 1)
- IFITM1 (interferon induced transmembrane protein 1)
- PLIN2 (perilipin 2)
- RPL23 (ribosomal protein L23)
- FRMD5 (FERM domain containing 5)
- FTH1 (ferritin heavy chain 1)
- APOC1 (apolipoprotein C1)
- RPL19 (ribosomal protein L19)
- PSMA7 (proteasome 20S subunit alpha 7)
- RPL27A (ribosomal protein L27a)
- RUNX1 (RUNX family transcription factor 1)
- MORF4L2 (mortality factor 4 like 2)
- EPAS1 (endothelial PAS domain protein 1)
- TM4SF1 (transmembrane 4 L six family member 1)
- S100A9 (S100 calcium binding protein A9)
- AHSG (alpha 2-HS glycoprotein)
- RPS11 (ribosomal protein S11)
- PNRC1 (proline rich nuclear receptor coactivator 1)
- ESYT2 (extended synaptotagmin 2)
- RPL5 (ribosomal protein L5)
- EIF1 (eukaryotic translation initiation factor 1)
- RAB6A (RAB6A, member RAS oncogene family)
- BHLHE40 (basic helix-loop-helix family member e40)
- RPS27 (ribosomal protein S27)
- RPL8 (ribosomal protein L8)
- RPL36 (ribosomal protein L36)
- NUCKS1 (nuclear casein kinase and cyclin dependent kinase substrate 1)
- PTK2 (protein tyrosine kinase 2)
- EGR1 (early growth response 1)
- RPL18 (ribosomal protein L18)
- ZNF292 (zinc finger protein 292)
- WDR45B (WD repeat domain 45B)
- SEPTIN2 (septin 2)
- GMDS (GDP-mannose 4,6-dehydratase)
- PERP (p53 apoptosis effector related to PMP22)
- NFIA (nuclear factor I A)
- ARIH1 (ariadne RBR E3 ubiquitin protein ligase 1)
- SLC25A36 (solute carrier family 25 member 36)
- HSP90B1 (heat shock protein 90 beta family member 1)
- TRA2A (transformer 2 alpha homolog)
- SERPINA3 (serpin family A member 3)
- VDAC1 (voltage dependent anion channel 1)
- LRRFIP1 (LRR binding FLII interacting protein 1)
- RPL36A (ribosomal protein L36a)
- SBF2 (SET binding factor 2)
- RPL27 (ribosomal protein L27)
- RDX (radixin)
- VPS13B (vacuolar protein sorting 13 homolog B)
- PARP4 (poly(ADP-ribose) polymerase family member 4)
- TMEM263 (transmembrane protein 263)
- VCL (vinculin)
- KRT19 (keratin 19)

Gene list: Ribociclib_HepG2/C3A
Ribociclib perturbation in HepG2/C3A cell line (Tahoe Therapeutics)
